Set: Perturb_8149_KD_PPIG_SRP013565
Species: Homo sapiens
Database: Harmonizome dataset PerturbAtlas Signatures of Differentially Expressed Genes for Gene Perturbations
Description: KD perturbation targeting PPIG in hepatoblastoma cell HepG2 cell line (Study accession: SRP013565) (PerturbAtlas)
Set type: gene perturbation
Association: gene-gene perturbation associations by differential expression of gene A following perturbation of gene B
Measurement: gene expression by RNA-seq

Increased expression (19):
SNAP47, SUN2, USP24, SIVA1, TCP1, NPB, LTB4R2, SNTB1, CKAP5, NDUFS7, SNRPA, MVK, GJD3, RUVBL1, MXRA8, USP54, ARHGAP45, SNX22, LBX2

Decreased expression (8):
TFPI, C3, RPL37A, MYH9, COX20, FBXW8, CDHR5, TTC19
